Organism: Homo sapiens
Source: Enrichr library Sciplex Drug Perturbation Signatures 2025
Set type: genes differentially expressed after treatment with a drug or compound
Resource: https://jaspar.elixir.no/

Up-regulated or higher (499):
CALN1, UBE2D2, RHAG, STING1, ACIN1, LMBRD1, HSPB1, CPEB4, CPSF4, CMPK1, FN1, TCAIM, UBAP2, CREM, SLC39A11, BTG1, RICTOR, XPR1, KPNA6, CENPI, RPL38, RAB10, NCK1, DENND5A, GCN1,
ZEB2, RPL14, DENND5B, ALPK3, PLA2G12A, CCND3, FASN, KPNB1, FDFT1, DMXL2, HMGCS1, INSIG1, KBTBD2, RPS8, IL16, COPE, ACYP2, SKP1, FAM222B, CUL1, SWI5, EML4, KIF13A, SERPINB9, VARS1,
ERP29, PARD3, RSRC2, KLHL27, PTDSS2, MCM9, MUSK, PMS2, SACK1D, WDR12, DLGAP3, CDK5RAP2, CHST11, RNF38, PPIL2, RNF4, NMU, RACK1, MAPKAP1, BCR, EVI5, DNAJC16, P2RX1, KDELR1, HNRNPA2B1,
ALDH1A1, TAF15, STK38, ATP2A3, SENP6, HERC4, TUBA1B, PRPSAP1, HMGB1, POTEF, NDUFV3, SMAD6, CEP350, MAPK14, USP9X, CHTF8, EIF3K, XPC, MECR, TMEM245, STMN1, RPS6KB1, COX7A2, TNFAIP8, GBE1,
BCLAF1, MTR, GLO1, TOMM40, BLVRB, GNB1, GLG1, TALDO1, FBXO42, RCOR1, FBXO11, OGT, DECR1, KCNMB3, AHNAK, ADAMTSL4, ZRANB3, ASAH1, TTC3, ATAD2, STEAP1B, RBBP6, YEATS2, XPO6, PHGDH,
TNRC18, PDE7A, PRPF8, EXOC6, HMBOX1, GIPR, RNF130, YIPF4, PPP6R1, DNM1L, CELF2, ZNF292, PHYKPL, DESI2, NRM, FNBP1, RPS3, EPB41L2, VCP, MIDN, CC2D1A, MARCHF7, CAVIN1, COP1, P4HA1,
ANKRD28, SLC10A7, REPS1, HNRNPC, REST, XRRA1, TACC1, HMGN3, ACTR3, ZDHHC14, LONP1, WASF2, CD47, DSG2, FSCN1, CCT2, SLC25A21, INTS12, LPGAT1, JAK2, PRKAR2B, ARL15, RPL23A, NECTIN2, VPS13C,
GIGYF2, TFB1M, ACVR1, CHD4, TRIM56, HNRNPH1, VDAC2, NMT2, BCAS3, WWOX, CTDSPL2, FAM193A, KANSL2, ZNF276, LARS1, ADAR, CATSPERB, SERP1, SCD, NONO, AVL9, ZMIZ1, ENO1, LRIF1, TMBIM1,
TAF4B, STXBP5, ATF6, CBL, LMNA, CCAR1, LDHA, XPO1, MTDH, PHF21A, UBR2, TENT2, RPL10A, THOC2, TRIM37, BMAL2, VIM, GATA2, HIVEP1, AGAP1, PTEN, PEAK1, ACTR3B, ARL5A, PPP2R5C,
UBE2G2, SLC39A6, KPNA4, HDGF, TBK1, PMEPA1, USP6NL, RPLP1, LRP8, CDC27, PRIM2, PPIB, NAP1L1, HSP90AA1, USP8, UNC13D, KDM4B, MYL6, NCEH1, BMP2K, ASCC1, SLC3A2, DYNC2I1, OSBPL8, CIAO1,
SLC52A2, SMIM44, APPL2, PSMA4, SASH1, SRSF11, PFN1, PARD3B, LGALS8, RFWD3, CLIC4, F8, RAB6A, CAPZA1, SP3, RNGTT, WEE1, ZNF207, NKTR, RPL8, FANCL, WDR89, CAPN7, OPHN1, RBM33,
GRB2, RNASEH1, LDB2, SPIDR, AFG1L, NCOA7, DHX32, PRAME, RBM4B, ZMIZ2, ATRX, ZUP1, HIP1, ORAI2, RPL23, SEC16A, NUP133, H2AC6, RBM10, FKBP14, CTSZ, HERC2, SDCCAG8, TAF4, SSBP2,
RBL1, SEL1L3, ORC4, ASXL2, AK3, GMDS, SFTPA2, ARL6IP1, ETV6, ERI1, CLASP2, BSG, GATAD2B, TPI1, WDR13, NPM1, C2CD3, PCDH9, NLK, MORF4L1, STX8, ITCH, ARMC8, FCHSD2, CLTC,
R3HCC1L, ACTG1, VDAC3, NCOA1, ZFPM2, SERPINE1, RAI14, MSI2, TRPM7, NBAS, CANX, MRPS25, HNRNPA1, ABL2, UBC, SPOPL, ZNF644, YTHDF3, RPTOR, RPS21, PBRM1, CTSD, AKAP8, TAGLN2, SYNCRIP,
RBMX, CREB3L2, AP2M1, ARHGAP35, UBR4, PDE4D, APOBEC3C, RHOBTB3, EDEM3, TFDP2, ECHDC1, NDUFB5, EIF3B, PCSK6, LOC112694756, MRPL37, SANBR, ACBD6, ZKSCAN1, RPS18, CHTOP, CPED1, FRYL, PTGES2, TCF7L2,
SIPA1L1, KLHL20, SIK3, ELP4, CADM2, NFATC2IP, CSDE1, KRT8, NIPBL, STAG2, EVL, RALY, FAM120B, IDI1, SOX6, UBN1, YY1AP1, MAD1L1, LUC7L3, SESTD1, PA2G4, RPS17, CLPTM1, CLIC1, KIF21B,
OS9, PTTG1IP, RABGAP1L, CD81, CTNND1, KIAA1958, GPC5, PSMB1, VAPA, NR6A1, TAOK1, ROCK2, UBE2K, HSPA4, TIMM23B, MBNL2, SMC4, MRPL13, PLEKHM2, ABCC4, PATL1, AIG1, ARHGAP11B, GAPDH, MOGAT1,
CDKAL1, COX8A, HSP90B1, NT5C3A, ANAPC11, BAMBI, AMMECR1, MTPAP, WDR70, UPF2, AMOTL1, FUCA2, ARHGAP24, PSMB2, ARFGEF1, SLC27A2, CDC16, CEP250, EPC2, TBC1D5, PHIP, TOR1AIP2, VWDE, RPLP0, RPL32,
PCM1, ZNF251, CTPS2, RPS6KC1, FTH1, NQO1, TOP2A, CCDC12, FLNC, INTS4, CD151, ETFA, GTF2I, FLOT2, PRKD2, SORCS1, DHCR7, EEF1A1, CCT7, ADIPOR2, ADGRB3, KHSRP, SERBP1, CCNF, FDXR,
NOC2L, NAV1, RPS28, ELF2, GALNTL6, ATL2, COPB2, SMARCB1, GAPVD1, DAG1, PRKCB, SLC2A3, NUDT4, SDHB, CDC25C, PPP6R3, TMEM135, CD46, SPRED2, ASH2L, GAB2, FARS2, PMM2, RPL6

Down-regulated or lower (499):
AAK1 ABCA7 ABCF1 ACACA ACAP2 ACBD3 ACTR2 ADAMTS14 ADGRE5 AFDN AFF1 AFG2A AGAP3 AGO2 AGO3 AGO4 AGPAT4 AHCYL2 AK1 AKR1B10 ANK1 ANK3 ANKRD11 ANKRD13C ANKRD17
ANKRD52 ANLN ANO10 ANP32B AOPEP AP2A1 AP3B1 APBA2 ARF1 ARID1B ARID3A ARRB1 ATAD2B ATAD3B ATF7IP2 ATG5 ATP1B3 ATP2A2 ATP2B1 B2M BACH2 BAZ2B BCAP29 BICRAL BIN3
BRAF BRCC3 BRD2 BRIP1 BTBD1 CAPN2 CARS1 CCDC66 CCDC88A CCNY CD44 CDC42BPA CDCA2 CDCA8 CDK7 CEMIP2 CENPE CENPF CENPP CERT1 CFAP161 CHEK2 CHKA CLASP1 CMTR1
CNKSR3 CNTNAP2 COASY COG5 COMMD10 COPA CPSF7 CR1L CREB5 CRKL CRPPA CSPP1 CTBP2 CTNNBL1 CXXC5 DAPK1 DCAF10 DDX56 DENND1B DHCR24 DHX15 DIAPH3 DIDO1 DIP2A DIP2B
DLG1 DNAH14 DNAJA1 DNM2 DNMT3B DSCAM DSTYK DTL DTNBP1 ECI2 EEA1 EEF2K EIF2B3 EIF2S2 EIF4B EIF4G2 ELL2 ELOF1 EPB41 ERCC3 ERGIC3 ERI2 ERI3 ERV3-1 EXOC4
EXOC6B EZH2 FAF1 FAM135A FAM13A FAM13B FAM171A1 FANCI FASTKD1 FBXL13 FBXL2 FBXO28 FBXW11 FBXW7 FGF13 FKBP5 FNDC3B FOXO3 FRRS1 GABRG3 GALNT2 GAN GART GCLM GFPT1
GLMN GNAQ GNAS GNPDA1 GORASP2 GPATCH2L GPATCH4 GPHN GRIN2D GSR H2BC8 HADHA HBG2 HDAC8 HEATR1 HECTD1 HECTD4 HELZ HMGA1 HNRNPF HNRNPR HNRNPU HSPG2 HYCC2 ICE1
IGF2BP2 IGF2BP3 IL6ST IMMP1L IMMP2L IMMT INPP5B INTS7 ITFG1 JMJD1C KANSL1 KDM5B KHDRBS1 KIDINS220 KIF18B KIF21A KLF1 KMT2C KRIT1 LARP1 LCLAT1 LCOR LDLR LIMA1 LIMS1
LIN28B LMBR1 LRP5 LSG1 LUZP1 MACC1 MACF1 MAN1A2 MAP3K20 MAP4K5 MAPK8 MARCHF3 MARK3 MAST2 MAST4 MBTD1 MCFD2 MDN1 MED13 MED13L MED27 METTL16 MFGE8 MGA MGME1
MIA3 MIB1 MKI67 MPC1 MPZL1 MTA3 MTCL2 MTHFD1L MTM1 MYCBP2 MYO19 N4BP2L2 NAA11 NAA25 NALF1 NASP NCALD NCAM2 NCAPG2 NCBP1 NCOR1 NDFIP1 NDUFAB1 NEMP1 NFE2L2
NGLY1 NIN NMD3 NMT1 NNT NOL9 NR2C2 NR3C1 NRDC NSD1 NSMAF NSMCE2 NT5DC3 NUCB1 NUMB NUP58 NVL OCIAD1 ORC5 OSBP2 PAICS PARN PCNP PCSK7 PDCD11
PDE8A PDS5A PDZD8 PHACTR2 PHACTR4 PHKB PHLPP1 PHTF1 PI4KA PIEZO1 PIP4K2A PIP5K1B PLCL1 PLD3 PMS1 PNPT1 POLR2B POU2F1 PPA2 PPIP5K2 PPM1H PPP1R12A PPP1R12B PPP2R5E PPP4R3A
PPP4R3B PPP6C PPP6R2 PRELID2 PRKAA1 PRKAR1B PRKCA PRKD3 PRKDC PRPF40A PRR14L PRRC2C PSMD11 PSMD3 PTBP2 PTBP3 PTGES3 PTK2B PTP4A3 PTPN2 PTPN7 PUDP PUM1 PUM2 PUM3
QKI RAB11FIP1 RAB1A RAB2A RABGAP1 RABL6 RAD21 RANBP9 RAP1B RAPGEF1 RASSF3 RBM20 RBM26 RBM39 RBM6 RBPJ RC3H1 RCC1 RCC2 RDX RELN REV1 REV3L RFX2 RHBDD2
RHEB RHOC RHOT1 RNASE3 RNF111 RNF145 RNF213 RPL29 RPS2 RPS25 RPS6KA5 RTN3 RTN4 RUNX1 RYR1 S100PBP SAMD8 SCAF4 SCARB1 SCFD1 SCMH1 SEC24B SEMA3A SENP7 SEPTIN6
SERPINB6 SESN2 SET SETD2 SETD5 SFT2D2 SHTN1 SKAP2 SLC25A33 SLC25A37 SLC38A1 SLC5A3 SLK SMARCA4 SMG1 SMG6 SNX3 SON SORBS1 SPATS2 SPATS2L SPPL2A SPTLC2 SRRM1 SRRM2
SRSF4 SSBP3 SSH2 SSX2IP ST3GAL2 STAT5B STAU1 STAU2 STK11 STRBP STRN3 STX5 STXBP4 SUMF2 SUPT16H SUPT3H TAB2 TAF1D TAF2 TAF3 TANC2 TBC1D14 TBC1D32 TBCD TBCE
TBL1XR1 TCERG1 TCF12 TCP1 TEAD1 TENM1 TES TET3 TEX15 TFDP1 TFRC TGFBR3 TGOLN2 THADA TIAM2 TIMM17A TIMP1 TLK1 TMEM184B TMEM209 TMEM50B TMEM87A TNFRSF10A TNNT1 TNPO2
TNRC6B TPM4 TPST2 TPX2 TRAP1 TRIM24 TRPC4AP TRPS1 TSLIG1 TSPAN5 TTC28 TTC7B TTLL10 TUSC3 TUT4 UBA2 UBAC1 UBAP2L UBE2E3 UBE2H UBE2L3 UBE2N UBP1 UBR5 UCK2
UIMC1 USP24 USP45 USP48 VKORC1 VMP1 VPS13B VTI1A WAC XYLB YARS1 YDJC YME1L1 YWHAB ZC3H7A ZFAND3 ZFAND6 ZFR ZFYVE9 ZMYM4 ZMYND8 ZNF124 ZNF407 ZNF609

Gene list: K562 BISINDOLYLMALEIMIDE IX 10NM 24H
